Organism: Homo sapiens
Source: Enrichr library HDSigDB Human 2021
Set type: gene signatures collected for Huntington's disease research
Resource: https://www.hdinhd.org/

Genes (259):
ACTL6B, ACTN1, ACTN2, ACTR3B, ADAMTS3, ADCY2, ADD2, ADORA2A, AEBP1, AFF1, ANO3, AP1S1, APLNR, AQP1, ARHGEF9, ARPP19, ASCL1, ATP2A2, ATP2B1, ATP2B2, ATP2B4, BCL11A, BCL11B, BCR, BDH2,
BTBD8, BUB1B-PAK6, C4A, C4B, C4B_2, CA12, CACNA2D3, CACNB2, CACNG3, CALB1, CALM3, CAMK2B, CAMKK2, CAMKV, CAMTA1, CAP2, CCDC88C, CD44, CDKN1C, CDR1, CHMP3, CHST15, CNKSR2, CNR1, COCH,
CRYM, CSRP2, CTBP2, CYP46A1, DACH1, DCLK1, DDN, DGKB, DGKI, DIAPH2, DIRAS2, DKK3, DMTN, DPY19L2, DPY19L2P1, DPY19L2P2, DRD1, DRD2, DTNA, EEF1A2, EFEMP1, EFHD1, EFS, EGR3, EGR4,
EML1, ENC1, ENTPD3, EPHB6, ERBIN, ERLIN2, EXTL2, EYA1, EZR, FABP5, FABP5P3, FAM107A, FAM149A, FGF13, FGF14, FKBP1A, FKBP1B, FKBP1C, FOXP1, FXYD7, GABRA5, GABRB3, GABRD, GABRG2, GFAP,
GJA1, GLRB, GNAL, GNAO1, GNG7, GPR6, GPR88, GRAMD2B, GRM5, GUCY1A1, GUCY1B1, HLF, HMGB2, HOXC10, HPCA, HPRT1, HSPB8, HSPH1, HTR2C, ID2, ID3, IDS, INPP5A, ITFG1, ITGB1BP1,
ITGB4, ITPKA, ITPKB, ITPR1, JPH3, KCNAB1, KCND2, KCNIP2, KCNK1, KCNQ2, LAMP2, LAMP5, LDB2, LGALS3, LMO7, LPL, LRPAP1, MAN1A1, MAP2, MAP2K1, MAP4K4, MAPK1, MBP, MCTP1, MDH1,
ME3, MMD, MME, MN1, MPPE1, MSANTD3-TMEFF1, MT1X, MT2A, MYBPC1, MYT1L, NACC2, NBEA, NCDN, NEFL, NEFM, NELL2, NETO2, NMNAT2, NR2F1, NRGN, NSG1, NSG2, PAIP1, PAK6, PCDH9,
PCP4, PCSK2, PDE10A, PDE1B, PDE4DIP, PDP1, PDYN, PDZD2, PEG10, PHACTR1, PHYHIP, PI4KA, PKP4, PLCB1, PLK2, PLSCR4, PPP1R1A, PPP1R7, PPP3CA, PPP3R1, PRKAG2, PRKAR2B, PRKCB, PRMT8, PTPRK,
RAP1GAP, RASGRP1, RASGRP2, RASL12, RBFOX1, RGS14, RGS2, RGS4, RGS9, RHOBTB3, RIT2, RNF103-CHMP3, RO60, RTN2, RYR2, S100A6, SCN3B, SDC4, SEMA6A, SEPTIN4, SH3GL2, SMC1A, SNAP25, SNN, SORBS2,
SPECC1L, SRPX, SSX2IP, ST18, ST8SIA3, STAG2, SYN2, SYT5, TAC1, TAX1BP3, TCAF1, TCF4, TCF7L2, TESC, THY1, TJP2, TMEFF1, TMEM158, TMEM255A, TMEM45A, TNS1, TOB2, TOMM70, TPBG, TSPAN13,
TUSC3, TXNIP, VCAN, VDAC1, WASF1, YPEL1, YWHAZ, ZCCHC24, ZEB2

Gene list: HD Grade 1 Markers In Human Caudate Nucleus (HG-U133A) GSE3790
Study: GSE3790
